Organism: Homo sapiens
Source: Harmonizome dataset LINCS L1000 CMAP Signatures of Differentially Expressed Genes for Small Molecules
Set type: small molecule perturbation
Association: gene-small molecule associations by differential expression of gene following small molecule perturbation
Measurement: gene expression by L1000 assay

Increased expression (130):
- SGSM2 (small G protein signaling modulator 2)
- RPL31 (ribosomal protein L31)
- TXNL4B (thioredoxin like 4B)
- LGALS8 (galectin 8)
- RAP1GAP (RAP1 GTPase activating protein)
- PBXIP1 (PBX homeobox interacting protein 1)
- GRN (granulin precursor)
- SCNN1A (sodium channel epithelial 1 subunit alpha)
- EFNA1 (ephrin A1)
- HDAC5 (histone deacetylase 5)
- DHRS3 (dehydrogenase/reductase 3)
- DALRD3 (DALR anticodon binding domain containing 3)
- SELENOP (selenoprotein P)
- SULT1A1 (sulfotransferase family 1A member 1)
- NEAT1 (nuclear paraspeckle assembly transcript 1)
- DEPTOR (DEP domain containing MTOR interacting protein)
- AKR1C2 (aldo-keto reductase family 1 member C2)
- ARMCX1 (armadillo repeat containing X-linked 1)
- CRIP1 (cysteine rich protein 1)
- ERBB3 (erb-b2 receptor tyrosine kinase 3)
- F13A1 (coagulation factor XIII A chain)
- VDAC1 (voltage dependent anion channel 1)
- TCTA (T cell leukemia translocation altered)
- ZNF277 (zinc finger protein 277)
- RIOK3 (RIO kinase 3)
- CUTA (cutA divalent cation tolerance homolog)
- SOX4 (SRY-box transcription factor 4)
- NID2 (nidogen 2)
- GABARAPL1 (GABA type A receptor associated protein like 1)
- SULT1A2 (sulfotransferase family 1A member 2)
- SNHG32 (small nucleolar RNA host gene 32)
- MAOA (monoamine oxidase A)
- TXNIP (thioredoxin interacting protein)
- FARP1 (FERM, ARH/RhoGEF and pleckstrin domain protein 1)
- FOXO4 (forkhead box O4)
- AKR1C1 (aldo-keto reductase family 1 member C1)
- CA12 (carbonic anhydrase 12)
- GPX3 (glutathione peroxidase 3)
- ASAH1 (N-acylsphingosine amidohydrolase 1)
- VCAN (versican)
- AKR1C3 (aldo-keto reductase family 1 member C3)
- ABHD4 (abhydrolase domain containing 4, N-acyl phospholipase B)
- ADD3 (adducin 3)
- H2AC6 (H2A clustered histone 6)
- MAP2K5 (mitogen-activated protein kinase kinase 5)
- IKZF1 (IKAROS family zinc finger 1)
- TMEM135 (transmembrane protein 135)
- SORL1 (sortilin related receptor 1)
- RSRP1 (arginine and serine rich protein 1)
- KLHL24 (kelch like family member 24)
- CCNB1IP1 (cyclin B1 interacting protein 1)
- NPC2 (NPC intracellular cholesterol transporter 2)
- GLUL (glutamate-ammonia ligase)
- MAGED2 (MAGE family member D2)
- RAB9A (RAB9A, member RAS oncogene family)
- LETMD1 (LETM1 domain containing 1)
- BBS1 (Bardet-Biedl syndrome 1)
- PIK3IP1 (phosphoinositide-3-kinase interacting protein 1)
- SLC25A6 (solute carrier family 25 member 6)
- LZTFL1 (leucine zipper transcription factor like 1)
- PLIN2 (perilipin 2)
- IGBP1 (immunoglobulin binding protein 1)
- NUPR1 (nuclear protein 1, transcriptional regulator)
- PDK4 (pyruvate dehydrogenase kinase 4)
- EIF4B (eukaryotic translation initiation factor 4B)
- RAB13 (RAB13, member RAS oncogene family)
- GPX4 (glutathione peroxidase 4)
- CCNG2 (cyclin G2)
- ORAI3 (ORAI calcium release-activated calcium modulator 3)
- POLR1D (RNA polymerase I and III subunit D)
- MTSS1 (MTSS I-BAR domain containing 1)
- LDAF1 (lipid droplet assembly factor 1)
- NOP53 (NOP53 ribosome biogenesis factor)
- TSPAN4 (tetraspanin 4)
- POLD4 (DNA polymerase delta 4, accessory subunit)
- PKD1P1 (polycystin 1, transient receptor potential channel interacting pseudogene 1)
- GAS6 (growth arrest specific 6)
- HMG20B (high mobility group 20B)
- QARS
- SLC7A11 (solute carrier family 7 member 11)
- LAMB2 (laminin subunit beta 2)
- TKT (transketolase)
- WDTC1 (WD and tetratricopeptide repeats 1)
- C1RL (complement C1r subcomponent like)
- CCP110 (centriolar coiled-coil protein 110)
- KIZ (kizuna centrosomal protein)
- TPP1 (tripeptidyl peptidase 1)
- PSAP (prosaposin)
- MLPH (melanophilin)
- TMT1A (thiol methyltransferase 1A)
- INSR (insulin receptor)
- KCNJ15 (potassium inwardly rectifying channel subfamily J member 15)
- LOC399491
- TSC22D3 (TSC22 domain family member 3)
- OSBPL1A (oxysterol binding protein like 1A)
- SPSB3 (splA/ryanodine receptor domain and SOCS box containing 3)
- 1060P11.3
- TP53I3 (tumor protein p53 inducible protein 3)
- RETREG1 (reticulophagy regulator 1)
- H2BC5 (H2B clustered histone 5)
- TACSTD2 (tumor associated calcium signal transducer 2)
- CCNG1 (cyclin G1)
- PDCD4 (programmed cell death 4)
- SYT1 (synaptotagmin 1)
- EPHX1 (epoxide hydrolase 1)
- SAT1 (spermidine/spermine N1-acetyltransferase 1)
- ANXA4 (annexin A4)
- H2AC25 (H2A clustered histone 25)
- KRT7 (keratin 7)
- KLF6 (KLF transcription factor 6)
- MAGEA3 (MAGE family member A3)
- CAMLG (calcium modulating ligand)
- CALCOCO1 (calcium binding and coiled-coil domain 1)
- RBPMS (RNA binding protein, mRNA processing factor)
- ASCL1 (achaete-scute family bHLH transcription factor 1)
- VAT1 (vesicle amine transport 1)
- HMOX1 (heme oxygenase 1)
- GSN (gelsolin)
- JUP (junction plakoglobin)
- GAA (alpha glucosidase)
- KLF9 (KLF transcription factor 9)
- LAMP5 (lysosome associated membrane protein 5)
- CSNK2A2 (casein kinase 2 alpha 2)
- KRT19 (keratin 19)
- AGR2 (anterior gradient 2, protein disulphide isomerase family member)
- CPT1A (carnitine palmitoyltransferase 1A)
- ALCAM (activated leukocyte cell adhesion molecule)
- RETREG2 (reticulophagy regulator family member 2)
- PDGFC (platelet derived growth factor C)
- BEX1 (brain expressed X-linked 1)

Decreased expression (108):
LYZ, TUBG1, MCM10, COL5A1, PHLDA1, ZWINT, MCM4, RGS2, AGT, ITM2A, FABP1, CEP55, TFRC, MYBL2, TNC, KCTD12, IFI16, MCM3, SPINK1, GBP1, ARG2, HNRNPAB, TSC22D2, MCM6, PBK,
MELK, GINS1, BOP1, DNMT1, IGL, CEACAM1, HBEGF, CNN3, HSPA14, ARL4C, F3, CSRP2, S100A8, PTGDS, ASF1B, SRM, IFI27, IL32, CXCL1, CSF2RB, EFNB2, COL3A1, STEAP1, CCL2, CCNA2,
LGR5, FEN1, RUVBL1, HLA-DRA, NEK7, PRSS2, JUN, HES1, ALDH1A2, SRGN, KLF4, CSE1L, ATAD2, PLOD2, PHLDA2, TIMELESS, CTPS1, DDX3Y, HSPA1A, PSPH, STK17A, RRM2, IFRD2, FOSL1, SPRR3,
CDC6, MCM7, LMNB1, IGFBP3, PDSS1, G0S2, FGFBP1, POLE2, LTF, CDC25A, NOLC1, LUM, IL1RN, CCND1, MYBL1, DHFR, VRK1, REG3A, PFKFB3, CCND2, RFC3, TRIP13, MCM5, CXCL8, PCNA,
MMP12, SRSF7, GINS2, FABP5, ACOT7, TK1, DTL, CALML4

Set: BRD-A18328003_GDC-0980_HCC515_24_h_10_um
